Set: CPC017 HT29 6H-daunorubicin-10.0
Species: Homo sapiens
Database: Enrichr library LINCS L1000 Chem Pert
Set type: genes differentially expressed after treatment with a drug or compound
Resource: https://clue.io/

Up-regulated or higher (84):
- AGPAT1 (1-acylglycerol-3-phosphate O-acyltransferase 1)
- AHCYL2 (adenosylhomocysteinase like 2)
- ANXA2P1 (annexin A2 pseudogene 1)
- ANXA2P2 (annexin A2 pseudogene 2)
- APOBEC3A (apolipoprotein B mRNA editing enzyme catalytic subunit 3A)
- ARHGAP11A (Rho GTPase activating protein 11A)
- ASCC1 (activating signal cointegrator 1 complex subunit 1)
- ASRGL1 (asparaginase and isoaspartyl peptidase 1)
- ASS1 (argininosuccinate synthase 1)
- ATP6V0A1 (ATPase H+ transporting V0 subunit a1)
- BBIP1 (BBSome interacting protein 1)
- BCKDHB (branched chain keto acid dehydrogenase E1 subunit beta)
- CAPN9 (calpain 9)
- CASP1 (caspase 1)
- CASQ2 (calsequestrin 2)
- CBLB (Cbl proto-oncogene B)
- CDK10 (cyclin dependent kinase 10)
- CDKL3 (cyclin dependent kinase like 3)
- CIB2 (calcium and integrin binding family member 2)
- CNOT3 (CCR4-NOT transcription complex subunit 3)
- CNOT8 (CCR4-NOT transcription complex subunit 8)
- CPNE6 (copine 6)
- CPSF7 (cleavage and polyadenylation specific factor 7)
- DECR2 (2,4-dienoyl-CoA reductase 2)
- DHCR7 (7-dehydrocholesterol reductase)
- DICER1 (dicer 1, ribonuclease III)
- DMD (dystrophin)
- DOCK6 (dedicator of cytokinesis 6)
- DTX2 (deltex E3 ubiquitin ligase 2)
- DYNC1LI2 (dynein cytoplasmic 1 light intermediate chain 2)
- ECEL1 (endothelin converting enzyme like 1)
- EID1 (EP300 interacting inhibitor of differentiation 1)
- F3 (coagulation factor III, tissue factor)
- GJB3 (gap junction protein beta 3)
- HNRNPA3 (heterogeneous nuclear ribonucleoprotein A3)
- HSPA1L (heat shock protein family A (Hsp70) member 1 like)
- HUS1 (HUS1 checkpoint clamp component)
- ID4 (inhibitor of DNA binding 4)
- IER3IP1 (immediate early response 3 interacting protein 1)
- IFI44L (interferon induced protein 44 like)
- IFNW1 (interferon omega 1)
- IGF2R (insulin like growth factor 2 receptor)
- IGFALS (insulin like growth factor binding protein acid labile subunit)
- IGSF3 (immunoglobulin superfamily member 3)
- IKBKB (inhibitor of nuclear factor kappa B kinase subunit beta)
- IL22RA1 (interleukin 22 receptor subunit alpha 1)
- IQGAP1 (IQ motif containing GTPase activating protein 1)
- ITGA2B (integrin subunit alpha 2b)
- ITIH4 (inter-alpha-trypsin inhibitor heavy chain 4)
- JMJD7 (jumonji domain containing 7)
- KCNJ12 (potassium inwardly rectifying channel subfamily J member 12)
- KDM6A (lysine demethylase 6A)
- LILRB3 (leukocyte immunoglobulin like receptor B3)
- LIMK2 (LIM domain kinase 2)
- MAP2K2 (mitogen-activated protein kinase kinase 2)
- MAPRE3 (microtubule associated protein RP/EB family member 3)
- MARF1 (meiosis regulator and mRNA stability factor 1)
- MEIS3P1 (Meis homeobox 3 pseudogene 1)
- MSX1 (msh homeobox 1)
- MTMR7 (myotubularin related protein 7)
- NBR1 (NBR1 autophagy cargo receptor)
- NCR3 (natural cytotoxicity triggering receptor 3)
- NOS2 (nitric oxide synthase 2)
- NOTCH2 (notch receptor 2)
- NPM1 (nucleophosmin 1)
- NR3C1 (nuclear receptor subfamily 3 group C member 1)
- NR3C2 (nuclear receptor subfamily 3 group C member 2)
- NR4A3 (nuclear receptor subfamily 4 group A member 3)
- NUDT7 (nudix hydrolase 7)
- PHC1 (polyhomeotic homolog 1)
- PPP1R13L (protein phosphatase 1 regulatory subunit 13 like)
- PRAMEF11 (PRAME family member 11)
- PRKCI (protein kinase C iota)
- PRPF18 (pre-mRNA processing factor 18)
- RADX (RPA1 related single stranded DNA binding protein, X-linked)
- RTN3 (reticulon 3)
- TAF1D (TATA-box binding protein associated factor, RNA polymerase I subunit D)
- TCF12 (transcription factor 12)
- TCF3 (transcription factor 3)
- TG (thyroglobulin)
- TGFBR2 (transforming growth factor beta receptor 2)
- TJP1 (tight junction protein 1)
- UCP3 (uncoupling protein 3)
- ZKSCAN4 (zinc finger with KRAB and SCAN domains 4)

Down-regulated or lower (126):
DNAJA3, AASS, ARHGAP25, FUT3, NNT, P4HTM, ELAC1, PHGDH, SMNDC1, STAT3, CAMK2B, ALX3, COL9A2, GPHN, CLEC16A, PLSCR3, CA4, ICAM1, SMIM2, ABCF1, RAB3GAP1, PSMD10, WASHC5, HNRNPD, BSPRY,
DAXX, HEMK1, AURKA, ARHGAP44, FAM149B1, HPRT1, ZNF586, TWF2, FTCD, DDIT4, STAT5B, CASP10, IQGAP1, DNAL4, AOX1, ABCD2, APPBP2, CARMIL1, DHRS9, FKBP4, ATXN7L1, CYP3A5, ARHGEF40, HEG1, MAP2K5,
TCERG1, C12orf43, ASIC2, ADAM22, CYLD, ATP2B3, AMDHD2, FDFT1, EDA, CYFIP2, CREBBP, KLHL21, EVL, HDAC6, RECK, ICAM3, JPT2, COL9A1, NUS1P3, LSM14A, ACAA1, BNIP3L, JMJD6, METRN, DDX4,
SORBS3, CYP27B1, SLC25A14, PSPH, CTRL, ABCA5, HSD17B11, RALA, CHIC2, CROCC, CYP3A43, CCND3, CTF1, ACADL, MAPKAPK2, ARPC2, PLCB3, CPOX, PSMD2, MYO10, SPAG7, HS3ST1, PPIL2, AICDA, DPP6,
ABCA6, MAP3K4, ICOS, EML3, CEP83, CCR2, CASP3, ATP2C1, JADE2, SH3BP5, BTG3, HROB, NPRL2, BHLHE40, KIF14, C2, EIF4A1, ANK1, AIP, HSP90AB1, BBIP1, NALF2, LPGAT1, GPD2, ANGPTL2,
SESN1
